Paired Box Pax9 Craniofacial GSE154216 1
Homo sapiens, Enrichr library RNAseq Automatic GEO Signatures Human

Study: GSE154216
Set type: genes differentially expressed between conditions of a GEO RNA-seq study

Up-regulated or higher (250):
SLC47A2, GCNT3, CMKLR2, CCDC80, ZNF561, CPM, LRRN2, SIRPB2, ALDH3B1, GRAMD2B, SCEL, ANKRD2, H2BC4, TENT5B, DUOX1, PNMA8A, HRK, RAB11FIP1, TTC9, CAVIN2, ADRB2, ABCD1, MTSS1, TENT5A, TTLL3,
CCDC24, FSTL3, NEK7, CPE, PRXL2A, CES4A, CCDC9B, PRDM1, SPINK5, DOCK10, TMTC2, RCSD1, CDH16, MUCL3, RNF152, THEMIS2, CARNMT1, F3, SLC26A1, OLR1, TRIML2, FLRT3, AMN, SAMD9, MEAK7,
NCCRP1, DENND2C, IGFL2, SLAMF7, SLC2A5, EFNB2, KCTD11, IGFBP3, CSF1R, CXCR5, MAP7D2, ABCC10, PINK1, HES2, SPOCK2, ARRDC4, VNN2, S100P, HECW2, EPHA4, SLC46A1, CLCA4, CES2, ADAMTS14, AC007325.2,
LRRFIP2, CDH10, C1orf116, RALGPS1, ALDH1A3, MAP7D1, NEBL, TRIM16, NCEH1, LRRC56, ARHGEF37, ID2, KRT16P3, CDH5, HDAC6, DCUN1D3, NOD2, VSTM2L, TACSTD2, MUC16, KRT6A, KRT16, SOWAHB, NACC2, PRKAG2,
N4BP1, CLIC3, NBPF14, DAPK2, PLXNB3, SRGAP2, ZNF117, TJP3, GDPD5, TRAPPC6B, SULT1E1, ATG9B, PAK6, UNC5B, MSLNL, TRIM22, DOCK3, PLCD1, DDAH2, GJA5, PI3, FLG, SLPI, SLC27A4, CPEB2,
CTD-3088G3.8, PSCA, KLHL38, CDKN1A, GPC2, VSIG10L, SOX4, ADAMTS7, LYPD3, ADGRF1, WNT10A, STK38, AP000769.1, FAM222B, KIFC2, ABCA12, ZBTB47, POF1B, SERPINB2, ZFHX2, ZNFX1, RHPN2, LFNG, MAN2B1, JUN,
DLX2, RP11-241F15.1, EHF, CA15P1, ARHGEF18, CPEB4, RAP2B, ALPK3, SEZ6L2, CDH1, ARL14, MAP2, RP1-20N18.10, TAF13, CYP4F3, GAREM1, NCF2, CRACDL, SPRR3, SLC37A2, FLG2, PCDHA12, CROT, GSDMC, MDM2,
TNFSF14, APOL2, CASP10, CDR2L, AP5B1, H2AC6, GBA1, FLVCR2, CHST2, GLI4, SPSB1, GADD45A, IFITM10, MAPK15, FBXW10B, ATP2C2, PLCH2, MSLN, SYNPO, ZNF552, CFB, BMP2, CDKN1C, IDUA, GSN,
TECPR1, TDG, ABLIM3, COL1A1, ATP6V1B1, MC1R, RNF207, MAPK6, PPL, SHISA4, LCN2, DSC2, GPT, HSPB8, SLC30A1, PLD5, IVL, GRAMD2A, PCGF3, CCN5, SNN, RP11-385D13.1, GPRC5A, CST3, CD24,
MPZL3, PPP2R5B, CYTH1, TINCR, FGF11, FMN1, SMIM13, RGS2, GRHL3, DUSP8, ID3, SOCS1, DTX4, MMP28, MRAS, VNN3P, LMO7, NBEAP1, CAMSAP3, CPEB3, KRT6B, PLEKHA7, TP53INP2, ELL3, MME

Down-regulated or lower (250):
ATF4 TSPAN9 TXNL1 NEMP1 TUBGCP3 CXCR1 PSIP1 ESD RGS10 POLR1D DZIP1 ADSL LMO2 ADSS2 NR1H3 SERPINH1 EMP3 CAPN6 CDC7 AMIGO1 IARS1 CBX1 THG1L ISOC1 SIX2
HMGB2 SGK1 SRP72 MTHFD2 EIF2A CNIH1 ETV1 CCNB1IP1 PTDSS1 ITGA10 PLEKHG2 NOA1 PCSK1 ERLIN1 LSP1 MFHAS1 PKP2 RPL17 SEMA4C GPT2 NASP ANP32B KCNS3 NEDD4L CHI3L1
H6PD EOGT CPS1 EIF2S3 RHOB SHISAL1 RPS28 TRIM47 NBEAL1 TATDN1 ZDHHC6 SPARC NADK2 TMEM97 FZD4 RPL12 PDIA6 LZTFL1 MCTP2 HNRNPA1 PRPF40B CADPS2 IPO5 PAX9 TSC22D1
MANEA NONO FLI1 PRIM1 ZFAND1 TRIB2 PDPN NUP160 PPA1 CMTM6 FHOD3 TBL1X TENM3 MRPL45 GRAMD1A SHMT2 CBFB LYN DPYD RIPK2 LMAN1 DESI2 XPOT PECAM1 UBE2R2
NTSR1 RPS2P5 TIFA GCH1 PRR16 EFNB3 ABCC4 IFNGR2 PCOLCE2 TGIF2 NOB1 UGT8 VCAN DPH5 SSR3 ERFE NRAS TSKU ASNS LTBP1 SYNE3 KCTD15 MT1E ZNF581 LTB
CDCA7L PLXND1 RFC4 NPM1 RPL23 CREBL2 TRIB3 SLC44A1 TGFB1I1 MCTP1 AC013461.1 CRTAP GPX8 TMX4 CPD TNS2 BFAR QRFPR EIF3E BLMH MOCOS ZNF496 ALDH1L2 CYP4V2 AARS1
NRTN STC2 EIF4B TEK PXDN CSNK1G3 FOXP1 PXK WWTR1 GARS1 SRPX LBR EXTL2 SLITRK4 NT5DC1 PTMS KCTD14 DHRS13 UTP14A SLCO4A1 TUBE1 GLDC PLEKHO1 RBMX PLEK2
TWSG1 GLT8D2 TBC1D5 DLL1 ZBED3 EIF3D RPS9 WARS2 PTPRE SNCAIP CAP2 MCL1 CHEK1 PHGDH BICC1 KLHL23 MT1L NUDT21 RCCD1 HMGA2 KCNK5 PTPRO EIF3L POGLUT3 CNTRL
RTTN SEMA4B SCRN1 ITGB5 TMEM268 FBXO39 PSAT1 MTARC1 CPVL GOLIM4 APEX1 RPS2 MRPL10 SNHG32 TSPAN5 RSL24D1 CCNA1 ALDH1L1 STT3B SPATA6L RPL3 ERMP1 CDH11 PDIA4 MMP14
VIM MRPS27 RUFY4 STEAP2 KLF11 ACOX2 HP COQ8A RPL10A COL4A1 FZD1 CAMK2B GMCL1 CHST15 PARP1 CD99L2 RPL22L1 C5 SNED1 OSMR APOLD1 ACSS2 USP13 GSDMD AIF1L
